Organism: Mus musculus
Source: Enrichr library HDSigDB Mouse 2021
Set type: gene signatures collected for Huntington's disease research
Resource: https://www.hdinhd.org/

Genes (405):
Rfesd, Btbd3, Wnt9a, Ccpg1, Diaph2, Mettl1, Ap1s2, Alg10, Ncs1, Fam78a, Lgi2, Tceal7, Tlcd3b, Adamtsl5, Slc9a2, Dpp9, Synj1, Btbd8, Pgm5, Dcaf5, Btaf1, Eda2r, Atp2b1, Arcn1, Adgrl2,
Lrtm2, Serinc3, Tfdp2, Prkab2, Adcy9, Kcnma1, Lrrcc1, Plaat3, Tmcc1, Flnc, S1pr3, Ppfibp1, Dmp1, Ctxn3, Ivl, Brd3, Uaca, Kalrn, Trim2, Sec24a, Jag1, Nol3, Vgll2, Meg3, Myo5a,
Nfatc2, Rasal2, Garem1, Fyco1, Lingo3, Sat2, Mib1, Plcd4, Ctnna3, Stxbp4, Mief2, Ddr2, Pik3cb, Pgm2l1, Vps13d, Mgat4a, Lsm14a, Kctd6, Fam168a, Trmt13, Vgll3, Aga, Uchl5, Cdc73, Ankrd6,
Adgrf5, Cryzl1, Lmna, Atp11c, Zdhhc18, Fastkd3, Gadl1, Smurf2, Arhgap29, Asrgl1, Tm9sf3, Psip1, Chd1, Dyrk2, Fam171b, Bicd2, Fbxl20, Arhgap44, Ccdc71l, Mzt1, Gnal, Ankle2, Acsl3, Arid2, Fst,
Cavin2, Lmo7, Tmed5, Selenoi, Matr3, Abi2, Katnal1, Synpo2l, Hipk2, Gper1, Prkce, Katnal2, Lars2, Pde12, Pofut1, Urgcp, Maip1, Lrtm1, Spopl, Ehd2, Golm2, Rap1gap2, Tdrd3, Pole4, Ap4e1,
B3galt1, Agpat3, Slc43a2, Kdm6b, Phtf2, Hoxc10, Filip1l, Morn2, Ppara, Kcnq5, Rabgap1l, Jcad, Kcnq4, Gucy1a1, Tet2, Erlec1, Sik2, Mreg, Lpar6, Ddit4l, Afmid, Med25, Maneal, Nrp1, Lyrm4,
Tpbgl, Dlc1, Cdc14a, Pikfyve, Pde10a, Rab11fip5, Smad3, Klhl8, Prkg1, Bhlhe41, Pum3, D2hgdh, Optn, Msrb3, Vezf1, Lrp11, Mrln, Klhl29, Krt222, Sp100, Zswim6, Tmtc1, Eid2, Cdh4, Amhr2,
Eif1ax, Vps33a, Crtc2, Cilp, Cpd, Tbc1d1, Rhobtb1, Fbxl17, Trappc6b, Ociad2, Amotl1, Yipf6, Mamstr, Plin5, Nedd4l, Ecpas, Rora, Hook1, Arfgef2, Strbp, Cd300lg, Polr1d, Usp28, Ly6e, Rnf11,
Zfhx3, Trpm5, Kank1, Tpgs2, Rab3ip, Osbpl3, Mthfd2l, Camk2d, Igf1, Hook3, Hsf2bp, Mprip, Kcnc1, Micu2, Ccdc141, Tnik, Mppe1, Pias2, Rnmt, Aldh5a1, Abcd2, Mrps27, Wwox, Ttll4, Cobl,
Gpd2, Egflam, Prune2, Fgd6, Rrm2b, Nmrk2, Lrp2bp, Ttll7, Ahctf1, Appl1, Phf20l1, Wipi1, Camk2a, Ppfia1, Rmdn1, Rfx7, Naprt, Anapc1, Prpf40a, Snx13, Mpped2, Mpzl3, Fam241a, Arl4a, Osbpl6,
Slc25a24, Zdhhc3, Trnp1, Tcaim, Srpk3, Prkch, Lonrf1, Ccny, Klhl41, Il20rb, Ikbkg, Lpp, Enho, Smox, Rnf122, Cd55, Sctr, Map1a, Lgr4, Ip6k2, Gspt1, Atrnl1, Cdk19, Fbxo31, Mlec,
Kif1c, Afap1, Rsf1, Slc45a4, Slc27a1, Dcun1d2, Myo1a, Trim7, Lrrc8c, C2cd2, Ermp1, Xpot, Heca, Rictor, Mkln1, Sc5d, Clip4, Tigar, Stxbp5, Nudt16, Cnih4, Tmem120a, Nin, Mlip, Fbxl16,
Tppp, Mmrn2, Pdp1, C2cd5, Tecpr2, Col24a1, Nbdy, Ccdc192, Rnf217, Kcng4, Hacd1, Syncrip, Trabd2b, Atp8a1, Kcp, Ccdc47, Fndc5, Shisa4, Zbtb41, Slc16a10, Gbp11, Armc8, Pcgf3, Flrt2, Mettl15,
Obscn, Xtbd1, Asap2, Emc1, Mybpc1, Cyld, C2, Ptx3, Tsc22d2, Ppm1f, Man1a2, Maf, Pard3, Gpihbp1, Tmem143, Lnpk, Acbd4, Pkn2, Slc9a6, Camsap1, Hnrnpd, Prpf4, Ppp1r12b, Ptprb, Camta1,
Ahnak2, Cyb5d2, Als2cl, Chm, Nr3c1, Prdm2, Zfand3, Calm1, Klhl30, Pds5b, Lrrc39, Plcb4, Suco, Sdf4, Rgmb, Kcnf1, Maoa, Nufip2, Sorbs2, Mllt3, Spire1, Gpcpd1, Nr2f2, Ube2v2, Snhg8,
Klhl23, Wipf3, Lmod3, Ubr3, Cnksr1, Sema3g, Tmcc3, Atl2, Uprt, Tmem64, Gpt2, Fhod1, Riiad1, Ucp2, Sec23ip, Ube2n, Eef2k, Zmym2, Rtn4, Maob, Smim14, Pank2, Fam120c, Rbfox1, Homer1,
Gpr146, Ids, Ift122, Tenm3, Dhdh

Gene set: Expression In Quadriceps Muscle Of HSALR 20B Myotonic Dystrophy Mice (MOE430B Array) GSE14691
Study: GSE14691
